Organism: Homo sapiens
Source: Harmonizome dataset Tahoe Therapeutics Tahoe 100M Perturbation Atlas
Set type: drug perturbation
Association: gene-drug perturbation associations by differential expression of gene following drug perturbation
Measurement: gene expression by RNA-seq

Increased expression (100):
NDRG1, ITGA2, FN1, ERO1A, HSP90B1, ACTG1, GAPDH, TRIO, LAMB3, HSPA5, IGFBP3, AHNAK, FNDC3B, ERRFI1, PTK2, UBC, ANXA2, TMSB4X, YWHAZ, CANX, LAMC2, LDHA, PABPC1, SQSTM1, ARRDC3,
NPEPPS, PLOD2, ELL2, GPRC5A, LMO7, TM4SF1, ATP1B1, SAMD4A, LPP, BHLHE40, NAV2, DSCAM, ENO1, CSTB, ASPH, HSP90AB1, ADAR, GRB10, PGK1, P4HA1, CD2AP, EEF1A1, FAM13A, RAD21, BZW1,
CTSB, SDC4, DSPP, LOC112694756, PARP14, MACF1, F11R, ZFP36L1, PLEC, VEGFA, CTNNB1, FTH1, MARCHF6, SMURF1, SLC38A1, EEF2, RAB1A, UBA6, MYO6, STAT1, NAMPT, DSG2, TOP1, PJA2, GOLGA4,
PLAU, HSPA8, HIF1A, MAL2, SERPINB1, EIF1, IRF6, IFI6, SBF2, GBE1, STEAP4, ITGA3, TXNRD1, RAB11FIP1, CDCP1, FHIP1A, SLC2A1, S100A6, MXD1, IQGAP1, SH3KBP1, HLA-A, SMAD3, CALU, PPARD

Decreased expression (100):
- ZC3H3 (zinc finger CCCH-type containing 3)
- RPS19 (ribosomal protein S19)
- RPLP2 (ribosomal protein lateral stalk subunit P2)
- RPS23 (ribosomal protein S23)
- RPS29 (ribosomal protein S29)
- RPL35A (ribosomal protein L35a)
- HMGA1 (high mobility group AT-hook 1)
- HSP90AA1 (heat shock protein 90 alpha family class A member 1)
- RPL9 (ribosomal protein L9)
- YBX1 (Y-box binding protein 1)
- RPS10 (ribosomal protein S10)
- ZSWIM6 (zinc finger SWIM-type containing 6)
- ARHGAP20 (Rho GTPase activating protein 20)
- RPS8 (ribosomal protein S8)
- RPL37A (ribosomal protein L37a)
- TMSB10 (thymosin beta 10)
- RPS13 (ribosomal protein S13)
- RPS3 (ribosomal protein S3)
- RPL12 (ribosomal protein L12)
- RPS21 (ribosomal protein S21)
- RPL36 (ribosomal protein L36)
- HNRNPH1 (heterogeneous nuclear ribonucleoprotein H1)
- RPL38 (ribosomal protein L38)
- FTL (ferritin light chain)
- PDLIM5 (PDZ and LIM domain 5)
- SH3BGRL3 (SH3 domain binding glutamate rich protein like 3)
- EPS8 (EGFR pathway substrate 8, signaling adaptor)
- UQCRB (ubiquinol-cytochrome c reductase binding protein)
- POLR2L (RNA polymerase II, I and III subunit L)
- RPS15 (ribosomal protein S15)
- CALM1 (calmodulin 1)
- RPL8 (ribosomal protein L8)
- RPL23 (ribosomal protein L23)
- SLC20A2 (solute carrier family 20 member 2)
- RCAN3 (regulator of calcineurin 3)
- NME2 (NME/NM23 nucleoside diphosphate kinase 2)
- RPS14 (ribosomal protein S14)
- HYCC1 (hyccin PI4KA lipid kinase complex subunit 1)
- TBCA (tubulin folding cofactor A)
- VCL (vinculin)
- EREG (epiregulin)
- PPP1R13B (protein phosphatase 1 regulatory subunit 13B)
- GSTP1 (glutathione S-transferase pi 1)
- RPS6 (ribosomal protein S6)
- SMURF2 (SMAD specific E3 ubiquitin protein ligase 2)
- HMGB1 (high mobility group box 1)
- DENND1A (DENN domain containing 1A)
- PABPN1 (poly(A) binding protein nuclear 1)
- RPS17 (ribosomal protein S17)
- DDX46 (DEAD-box helicase 46)
- SCEL (sciellin)
- RPS27 (ribosomal protein S27)
- RPL28 (ribosomal protein L28)
- PFN1 (profilin 1)
- VPS72 (vacuolar protein sorting 72 homolog)
- CTBP2 (C-terminal binding protein 2)
- PTPRJ (protein tyrosine phosphatase receptor type J)
- STMN1 (stathmin 1)
- TPM1 (tropomyosin 1)
- ATP1B3 (ATPase Na+/K+ transporting subunit beta 3)
- MRPL33 (mitochondrial ribosomal protein L33)
- RPL35 (ribosomal protein L35)
- COL8A1 (collagen type VIII alpha 1 chain)
- TTLL11 (tubulin tyrosine ligase like 11)
- TIMP2 (TIMP metallopeptidase inhibitor 2)
- RPL13A (ribosomal protein L13a)
- POTEF (POTE ankyrin domain family member F)
- RANBP1 (RAN binding protein 1)
- APBB2 (amyloid beta precursor protein binding family B member 2)
- KAT6B (lysine acetyltransferase 6B)
- LDHB (lactate dehydrogenase B)
- DOP1B (DOP1 leucine zipper like protein B)
- ATP5MK (ATP synthase membrane subunit k)
- S100A9 (S100 calcium binding protein A9)
- ATP5F1E (ATP synthase F1 subunit epsilon)
- PHLPP1 (PH domain and leucine rich repeat protein phosphatase 1)
- EGR1 (early growth response 1)
- PABPC4 (poly(A) binding protein cytoplasmic 4)
- AHCTF1 (AT-hook containing transcription factor 1)
- MAPK8 (mitogen-activated protein kinase 8)
- SEMA3A (semaphorin 3A)
- MT2A (metallothionein 2A)
- DEK (DEK proto-oncogene)
- RPS11 (ribosomal protein S11)
- EZH2 (enhancer of zeste 2 polycomb repressive complex 2 subunit)
- ZFYVE16 (zinc finger FYVE-type containing 16)
- EEF1G (eukaryotic translation elongation factor 1 gamma)
- GALC (galactosylceramidase)
- FGFR1 (fibroblast growth factor receptor 1)
- NASP (nuclear autoantigenic sperm protein)
- RPL27 (ribosomal protein L27)
- AP1S3 (adaptor related protein complex 1 subunit sigma 3)
- NCEH1 (neutral cholesterol ester hydrolase 1)
- C19orf33 (chromosome 19 open reading frame 33)
- ROBO1 (roundabout guidance receptor 1)
- ARF4 (ARF GTPase 4)
- PPP1R10 (protein phosphatase 1 regulatory subunit 10)
- BRF1 (BRF1 general transcription factor IIIB subunit)
- ABHD5 (abhydrolase domain containing 5, lysophosphatidic acid acyltransferase)
- ECI1 (enoyl-CoA delta isomerase 1)

Gene list: Lonafarnib_NCI-H2347
Lonafarnib perturbation in NCI-H2347 cell line (Tahoe Therapeutics)
